Organism: Homo sapiens
Source: Harmonizome dataset LINCS L1000 CMAP Signatures of Differentially Expressed Genes for Small Molecules
Set type: small molecule perturbation
Association: gene-small molecule associations by differential expression of gene following small molecule perturbation
Measurement: gene expression by L1000 assay

Increased expression (64):
- 1060P11.3
- ADD3 (adducin 3)
- AHNAK2 (AHNAK nucleoprotein 2)
- ANXA1 (annexin A1)
- ASNS (asparagine synthetase (glutamine-hydrolyzing))
- BASP1 (brain abundant membrane attached signal protein 1)
- C2CD5 (C2 calcium dependent domain containing 5)
- CAPG (capping actin protein, gelsolin like)
- CBS (cystathionine beta-synthase)
- CCDC92 (coiled-coil domain containing 92)
- CD24 (CD24 molecule)
- CDKN1C (cyclin dependent kinase inhibitor 1C)
- ERBB3 (erb-b2 receptor tyrosine kinase 3)
- FAM13A (family with sequence similarity 13 member A)
- FBN2 (fibrillin 2)
- FCGBP (Fc gamma binding protein)
- FOXO4 (forkhead box O4)
- FZD2 (frizzled class receptor 2)
- GLRX (glutaredoxin)
- GOLGA8A (golgin A8 family member A)
- GOLM1 (golgi membrane protein 1)
- HERC6 (HECT and RLD domain containing E3 ubiquitin protein ligase family member 6)
- IFI44L (interferon induced protein 44 like)
- IFI6 (interferon alpha inducible protein 6)
- IFIT1 (interferon induced protein with tetratricopeptide repeats 1)
- ISG15 (ISG15 ubiquitin like modifier)
- LCN2 (lipocalin 2)
- LGALS1 (galectin 1)
- LGR4 (leucine rich repeat containing G protein-coupled receptor 4)
- MID1 (midline 1)
- MUC5B (mucin 5B, oligomeric mucus/gel-forming)
- MVP (major vault protein)
- MXRA7 (matrix remodeling associated 7)
- MYLK (myosin light chain kinase)
- NEFL (neurofilament light chain)
- NUPR1 (nuclear protein 1, transcriptional regulator)
- OBSL1 (obscurin like cytoskeletal adaptor 1)
- OLFM4 (olfactomedin 4)
- PAPSS2 (3'-phosphoadenosine 5'-phosphosulfate synthase 2)
- PNMA8A (PNMA family member 8A)
- PROM1 (prominin 1)
- PRUNE2 (prune homolog 2 with BCH domain)
- QPCT (glutaminyl-peptide cyclotransferase)
- RAP1GAP (RAP1 GTPase activating protein)
- REG1A (regenerating family member 1 alpha)
- S100A11 (S100 calcium binding protein A11)
- SGK1 (serum/glucocorticoid regulated kinase 1)
- SH3YL1 (SH3 and SYLF domain containing 1)
- SLC2A3 (solute carrier family 2 member 3)
- SPP1 (secreted phosphoprotein 1)
- SRC (SRC proto-oncogene, non-receptor tyrosine kinase)
- ST3GAL5 (ST3 beta-galactoside alpha-2,3-sialyltransferase 5)
- STAT1 (signal transducer and activator of transcription 1)
- SYNE2 (spectrin repeat containing nuclear envelope protein 2)
- TCEAL9 (transcription elongation factor A like 9)
- TFF1 (trefoil factor 1)
- TFF2 (trefoil factor 2)
- TIMP1 (TIMP metallopeptidase inhibitor 1)
- TSPO (translocator protein)
- TUBA1A (tubulin alpha 1a)
- UCP2 (uncoupling protein 2)
- VIM (vimentin)
- YPEL5 (yippee like 5)
- ZNF423 (zinc finger protein 423)

Decreased expression (31):
ADH1B ALDH1A3 AREG CA1 CA2 CCND1 CDK1 CENPU DCK EGR3 ENO1 EREG FOSL1 GABPB1 GGH HBB MALL PAICS PARP2 PCNA PDLIM1 PLA2G2A POLE2 PPAT RRM1
SMAD1 SPON1 TMPO TOMM70 TUBB2A XPO7

Set: BRD-K26838195_AST1306_HT29_24_h_10_um
